Organism: Homo sapiens
Source: Enrichr library RNAseq Automatic GEO Signatures Human
Set type: genes differentially expressed between conditions of a GEO RNA-seq study

Up-regulated or higher (250):
ABCC1, ABCC4, ABHD2, ABHD3, ACAD8, ACAT2, ACLY, ACSL3, ADAM9, ADAMTS1, ADRA2A, AFF3, AGR2, AKAP12, ALDH1A3, ANKH, APPBP2, ARID5B, ATAD2, ATP1A1, B2M, BCAP29, BHLHE40, BMPR1B, C19orf48P,
C1orf116, C1orf21, CADPS2, CAMKK2, CAP2, CARMIL1, CBLL1, CDC14B, CDC42EP3, CDYL2, CENPN, CHKA, CHRNA2, CLGN, CMC2, CREB3L4, CRISPLD2, CSGALNACT1, CYP2U1, CYTH1, DBI, DCAF6, DEGS1, DHCR24, DIPK2A,
DNAJB9, DNAJC10, DNAJC3, DNM1L, DUXAP9, EAF2, ECI2, EDEM1, EDEM3, EFNA5, ELK4, ELL2, ELOVL5, ELOVL7, ENDOD1, EPS15, ERN1, ERRFI1, F2RL1, FADS1, FADS2, FAM174B, FDFT1, FDPS, FECH,
FKBP5, FYRD1, FZD5, GLMP, GLUD1, GLYATL1, GNMT, GREB1, GRHL2, GUCY1A1, HEBP2, HERC3, HERPUD1, HES6, HIPK2, HK2, HMGCR, HMGCS1, HMGXB3, HOMER2, HPGD, IDH1, IDI1, IGF1R, INPP4B,
INSIG1, IQGAP2, JAG1, KCNMA1, KCNN2, KCTD3, KCTD9, KDELR2, KLK2, KLK3, KRT18, KRT8, LAMC1, LCP1, LDLR, LIFR, LIMCH1, LMAN1, LONRF1, LPAR3, LPIN1, LRIG1, LRRFIP2, MAF, MAK,
MALT1, MANF, MAP7D1, MAP9, MAPK6, MBOAT2, MCCC2, MERTK, MICAL1, MPC2, MPHOSPH9, MPZL1, MRPS18A, MSMO1, MTMR9, MTOR, NCAPD3, NDFIP2, NDRG1, NEDD4L, NFKBIA, NKX3-1, NPC1, NR4A1, ODC1,
ORC5, OTULIN, OTULINL, PACS1, PAK1IP1, PCYT2, PDIA4, PDIA5, PDLIM5, PEA15, PEX10, PGM2, PGM3, PLPP1, PLPP5, PLPP6, PMEPA1, PPFIBP1, PPFIBP2, PPM1A, PPP1CB, PRKCA, PRKCH, PTPN21, PTPRM,
RAB3B, RAB4A, RASSF3, RBM24, RBM47, RHOU, SASH1, SAT1, SCAP, SEC11C, SEC14L2, SEC24D, SEC61B, SELENOP, SGK1, SHROOM3, SIPA1L2, SLC16A6, SLC2A12, SLC35F2, SLC38A2, SLC38A4, SLC39A10, SLC41A1, SLC43A1,
SLC45A3, SMS, SNX25, SOCS2, SORD, SORD2P, SPCS3, SPDEF, SQLE, SSR1, SSR3, ST6GALNAC1, STEAP4, STK17B, STK39, TAOK3, TBC1D1, TBC1D4, TIPARP, TMCC3, TMEFF2, TMEM79, TMEM87B, TMPRSS2, TNFAIP8,
TNFRSF10B, TPD52, TPM1, TRGC1, TRIM36, TRIM49D1, TRIM49D2, TRPM8, TSC22D1, TSKU, TUT7, TXNDC16, UAP1, UBE2J1, UGT2B11, UGT2B28, VLDLR, VPS26B, WWC1, ZBTB10, ZBTB16, ZDHHC9, ZNF385B, ZNF812P, ZNG1A

Down-regulated or lower (250):
MAST4, HECTD2, PHF12, SVIP, PBX1, TP53INP1, VTA1, UBQLN2, FRMPD2, NIPSNAP3A, ACKR3, FAM241A, TRPS1, PAK2, NFKB1, CBLN2, NADK2, NUP93, NEK1, CYFIP2, NR1D2, ABCA12, CEP290, MID1, SERPINI1,
MYNN, IL1RN, SKAP2, FBXO9, FZD3, RP11-1081M5.3, MANEA, CBX6, HOXC12, PIK3R1, BAMBI, BTD, PCDH11X, CYTH3, TULP4, TMEM184C, VARS2, TARS3, SLC9A7, FOLH1, PARP8, SLC20A2, POU2AF3, ABCA1, TXNIP,
ENPP4, MMP16, SGMS1, AIDA, BARD1, RALGPS1, PDE4D, C1QTNF6, SSBP3, ADCY1, ADD3, C1QTNF3-AMACR, RIDA, PMS2, RNF43, ZBTB43, NRG3, MYRIP, TRIB1, ANKRD13A, BMF, INKA2, TP53, SEPTIN11, TLE3,
ST3GAL1, DDC, PIK3IP1, SUSD6, ASAP2, PRSS23, SLC22A10, ENPP5, NET1, LTN1, PURA, SESN3, SESN1, GALNT3, GALNT10, ADGRV1, KITLG, RFX3, ABLIM1, CCNI, DGAT2, ARL6IP5, SLC12A2, DPYSL2, RIMS4,
CCNG2, COLEC12, RP11-124L9.2, ELAPOR1, MTURN, HACL1, SDC4, ERBB2, OSR2, GRB10, TMEM140, NDUFAF4, ATP2B1, CSMD1, EEIG1, PRKD1, WLS, PKP4, NAP1L1, TNFSF15, ELF3, ANTXR1, EIF4E3, GOLPH3L, SH3BP5,
CALD1, MAPKAPK3, ENC1, CA12, SEMA6A, TRIM68, SOWAHB, RP11-1023L17.1, ARHGAP29, GATA2, TAPT1, TGM3, MAPRE2, COL5A2, GRIK1, FIGNL1, LRRC31, NAPEPLD, SLC44A1, HOXC13, ATP11A, RABL3, KDM6A, PRAC1, DSEL,
FN1, SUSD4, SALL2, JMJD1C, SLFN5, DENND2B, STXBP5L, RETREG1, ITPR1, SI, PKIB, SLC30A4, SPTLC3, CTSH, ARHGAP18, GRIK2, LAPTM4B, LNX2, CDK8, NDUFB4, RCAN3, SLC37A3, TIMP2, TSPAN3, LGALS8,
GULP1, TMEM181, CDH26, TLL1, UGT2B15, FUT8, WWP2, PRMT9, EPHX1, GASK1B, SSBP2, LRBA, TMEM144, SORL1, DGKH, FRAS1, SYTL2, CPNE3, MYLK, MANBA, SLC7A2, SLITRK3, NATD1, ATP1B1, KLHL1,
FAM217B, LUZP2, LRIG3, STK3, PFKM, MACIR, RAI14, PCDH11Y, TNFRSF21, MAN1A1, CAMK2N1, MARVELD2, PLA2G2A, VOPP1, SYBU, LRRN1, LASP1, SRGAP3, PIK3R3, SELENBP1, OPRK1, SLC16A7, STRBP, NETO1, NCOA7,
PLCB4, COBL, SLC7A5, BCHE, QSER1, ADGRG6, TMTC3, CERK, C14orf132, CYREN, TMSB4X, GSTA1, PPP2R2A, OCLN, ZIC2, GUSBP1, ST7, TUBA1A, DENND1B, CAMK2D, DPYSL5, SH3RF1, UGT2B17, TMEM38B, DAPK1

Gene set: Androgen Imtppe Jj 450 GSE115395 5
Study: GSE115395
